Methylprednisolone succinate_C-33 A
Homo sapiens, Harmonizome dataset Tahoe Therapeutics Tahoe 100M Perturbation Atlas

Methylprednisolone succinate perturbation in C-33 A cell line (Tahoe Therapeutics)

Set type: drug perturbation
Association: gene-drug perturbation associations by differential expression of gene following drug perturbation
Measurement: gene expression by RNA-seq

Increased expression (100):
- NEBL (nebulette)
- HNRNPA2B1 (heterogeneous nuclear ribonucleoprotein A2/B1)
- GBE1 (1,4-alpha-glucan branching enzyme 1)
- UBR5 (ubiquitin protein ligase E3 component n-recognin 5)
- CTNNA2 (catenin alpha 2)
- RBPJ (recombination signal binding protein for immunoglobulin kappa J region)
- ERO1A (endoplasmic reticulum oxidoreductase 1 alpha)
- RERE (arginine-glutamic acid dipeptide repeats)
- HNRNPU (heterogeneous nuclear ribonucleoprotein U)
- TENM3 (teneurin transmembrane protein 3)
- FMNL2 (formin like 2)
- KMT2C (lysine methyltransferase 2C)
- CTNNA3 (catenin alpha 3)
- SMYD3 (SET and MYND domain containing 3)
- TTC28 (tetratricopeptide repeat domain 28)
- PTK2 (protein tyrosine kinase 2)
- NUP58 (nucleoporin 58)
- EGLN1 (egl-9 family hypoxia inducible factor 1)
- PRKDC (protein kinase, DNA-activated, catalytic subunit)
- AGAP1 (ArfGAP with GTPase domain, ankyrin repeat and PH domain 1)
- PCBP2 (poly(rC) binding protein 2)
- EEF1A1 (eukaryotic translation elongation factor 1 alpha 1)
- TRIO (trio Rho guanine nucleotide exchange factor)
- HNRNPR (heterogeneous nuclear ribonucleoprotein R)
- HELZ (helicase with zinc finger)
- USP34 (ubiquitin specific peptidase 34)
- DNAJC5 (DnaJ heat shock protein family (Hsp40) member C5)
- LRBA (LPS responsive beige-like anchor protein)
- PARD3 (par-3 family cell polarity regulator)
- ATRN (attractin)
- PIAS2 (protein inhibitor of activated STAT 2)
- ZNF638 (zinc finger protein 638)
- SLIT2 (slit guidance ligand 2)
- ZNF292 (zinc finger protein 292)
- APLP2 (amyloid beta precursor like protein 2)
- KDM6A (lysine demethylase 6A)
- YEATS2 (YEATS domain containing 2)
- CHD7 (chromodomain helicase DNA binding protein 7)
- IGF2BP3 (insulin like growth factor 2 mRNA binding protein 3)
- GNPDA1 (glucosamine-6-phosphate deaminase 1)
- TANC2 (tetratricopeptide repeat, ankyrin repeat and coiled-coil containing 2)
- BIRC6 (baculoviral IAP repeat containing 6)
- P4HB (prolyl 4-hydroxylase subunit beta)
- JARID2 (jumonji and AT-rich interaction domain containing 2)
- FAT1 (FAT atypical cadherin 1)
- ARID1B (AT-rich interaction domain 1B)
- NGLY1 (N-glycanase 1)
- MLLT10 (MLLT10 histone lysine methyltransferase DOT1L cofactor)
- AUTS2 (activator of transcription and developmental regulator AUTS2)
- SRPK2 (SRSF protein kinase 2)
- CAMTA1 (calmodulin binding transcription activator 1)
- DST (dystonin)
- ASAP1 (ArfGAP with SH3 domain, ankyrin repeat and PH domain 1)
- DENND1A (DENN domain containing 1A)
- NFIA (nuclear factor I A)
- PSPC1 (paraspeckle component 1)
- VPS13A (vacuolar protein sorting 13 homolog A)
- ERC1 (ELKS/RAB6-interacting/CAST family member 1)
- XKR6 (XK related 6)
- PTPRG (protein tyrosine phosphatase receptor type G)
- DYRK1A (dual specificity tyrosine phosphorylation regulated kinase 1A)
- SMG1 (SMG1 nonsense mediated mRNA decay associated PI3K related kinase)
- ZMYM2 (zinc finger MYM-type containing 2)
- TENT4A (terminal nucleotidyltransferase 4A)
- SEC31A (SEC31 homolog A, COPII component)
- TBL1XR1 (TBL1X/Y related 1)
- P4HA1 (prolyl 4-hydroxylase subunit alpha 1)
- ANKRD36 (ankyrin repeat domain 36)
- SFPQ (splicing factor proline and glutamine rich)
- CABIN1 (calcineurin binding protein 1)
- ZNF608 (zinc finger protein 608)
- KDM2A (lysine demethylase 2A)
- HSP90AB1 (heat shock protein 90 alpha family class B member 1)
- HSP90AA1 (heat shock protein 90 alpha family class A member 1)
- NBAS (NBAS subunit of NRZ tethering complex)
- MKLN1 (muskelin 1)
- NCOR1 (nuclear receptor corepressor 1)
- RBFOX2 (RNA binding fox-1 homolog 2)
- WNK1 (WNK lysine deficient protein kinase 1)
- NCKAP1 (NCK associated protein 1)
- SLC2A3 (solute carrier family 2 member 3)
- RBM33 (RNA binding motif protein 33)
- FOXO3 (forkhead box O3)
- CEP192 (centrosomal protein 192)
- PFKFB4 (6-phosphofructo-2-kinase/fructose-2,6-biphosphatase 4)
- IMMP2L (inner mitochondrial membrane peptidase subunit 2)
- ARFGEF3 (ARFGEF family member 3)
- CCNY (cyclin Y)
- ITGB1 (integrin subunit beta 1)
- BTAF1 (B-TFIID TATA-box binding protein associated factor 1)
- DEK (DEK proto-oncogene)
- PCM1 (pericentriolar material 1)
- EIF4G1 (eukaryotic translation initiation factor 4 gamma 1)
- PPP6R3 (protein phosphatase 6 regulatory subunit 3)
- MDN1 (midasin AAA ATPase 1)
- ARID2 (AT-rich interaction domain 2)
- AKAP13 (A-kinase anchoring protein 13)
- BRWD1 (bromodomain and WD repeat domain containing 1)
- MED13L (mediator complex subunit 13L)
- BMPR1A (bone morphogenetic protein receptor type 1A)

Decreased expression (100):
SEMA3D, TMSB10, ACTG1, RPLP1, SOX4, RPS6, GAPDH, CADM2, SHROOM3, SOX2, STAT1, MCTP1, EIF1, HMGB1, RPS19, RPS5, RPL34, RIGI, EGR1, ZFP36L1, MYL12A, NR2F1, ARL6IP1, TOX, RBBP6,
RPS28, VDAC1, RPL32, RPL12, EIF5B, RPS4X, RPL18, LOC112694756, VCL, SCD, RPL4, RPS21, RPL31, IFI6, B2M, RPS24, CASK, ERBB4, RPS27A, RPL23, RPL36A, RPL35A, HSPA5, PFN1, RPS12,
PSMA7, RPL19, H1-0, STAT3, RACK1, ADGRG6, RPS8, RPL10A, TMEM41B, RPLP0, AKAP6, RPLP2, RPL36, PTMA, RPL38, DNAH14, RAB7A, MYL12B, ATF4, RHOA, NFE2L2, RPL6, FTL, RPL8, CBX3,
GRID2, BTG3, PNRC1, RPS25, RPL7A, GCC2, DLGAP1, MAP1B, ZNF33A, RPS16, ARF1, ATP5F1E, RPS14, MAPK8, SETX, CAVIN1, PCNX4, TUBB4B, NRG1, RPL5, GARS1, ZNFX1, BICD1, DDX5, TPT1
